Set: Methyl aminolevulinate (hydrochloride)_NCI-H2347
Species: Homo sapiens
Database: Harmonizome dataset Tahoe Therapeutics Tahoe 100M Perturbation Atlas
Description: Methyl aminolevulinate (hydrochloride) perturbation in NCI-H2347 cell line (Tahoe Therapeutics)
Set type: drug perturbation
Association: gene-drug perturbation associations by differential expression of gene following drug perturbation
Measurement: gene expression by RNA-seq

Increased expression (100):
- FN1 (fibronectin 1)
- PABPC1 (poly(A) binding protein cytoplasmic 1)
- VEGFA (vascular endothelial growth factor A)
- HSP90AB1 (heat shock protein 90 alpha family class B member 1)
- MYH9 (myosin heavy chain 9)
- EEF2 (eukaryotic translation elongation factor 2)
- HSP90AA1 (heat shock protein 90 alpha family class A member 1)
- CCNL1 (cyclin L1)
- NDRG1 (N-myc downstream regulated 1)
- APLP2 (amyloid beta precursor like protein 2)
- FTH1 (ferritin heavy chain 1)
- HNRNPA1 (heterogeneous nuclear ribonucleoprotein A1)
- RNF145 (ring finger protein 145)
- CALR (calreticulin)
- BHLHE40 (basic helix-loop-helix family member e40)
- FXR1 (FMR1 autosomal homolog 1)
- ADAM9 (ADAM metallopeptidase domain 9)
- KMT2E (lysine methyltransferase 2E (inactive))
- MAL2 (mal, T cell differentiation protein 2)
- NAMPT (nicotinamide phosphoribosyltransferase)
- EEF1A1 (eukaryotic translation elongation factor 1 alpha 1)
- TPM3 (tropomyosin 3)
- MYO6 (myosin VI)
- MSN (moesin)
- GRB10 (growth factor receptor bound protein 10)
- HNRNPC (heterogeneous nuclear ribonucleoprotein C)
- FNDC3B (fibronectin type III domain containing 3B)
- POTEF (POTE ankyrin domain family member F)
- DYRK1A (dual specificity tyrosine phosphorylation regulated kinase 1A)
- FHIP1A (FHF complex subunit HOOK interacting protein 1A)
- PCBP2 (poly(rC) binding protein 2)
- RHOA (ras homolog family member A)
- DHX15 (DEAH-box helicase 15)
- P4HB (prolyl 4-hydroxylase subunit beta)
- ALCAM (activated leukocyte cell adhesion molecule)
- NPM1 (nucleophosmin 1)
- PRRC2C (proline rich coiled-coil 2C)
- PTK2 (protein tyrosine kinase 2)
- PPARD (peroxisome proliferator activated receptor delta)
- HNRNPDL (heterogeneous nuclear ribonucleoprotein D like)
- PAPOLA (poly(A) polymerase alpha)
- UBA6 (ubiquitin like modifier activating enzyme 6)
- SPTBN1 (spectrin beta, non-erythrocytic 1)
- ARRDC3 (arrestin domain containing 3)
- SEMA3B (semaphorin 3B)
- COPA (coat protein complex I subunit alpha)
- AKAP13 (A-kinase anchoring protein 13)
- FAM13A (family with sequence similarity 13 member A)
- CANX (calnexin)
- MATR3 (matrin 3)
- DCBLD2 (discoidin, CUB and LCCL domain containing 2)
- EIF4G1 (eukaryotic translation initiation factor 4 gamma 1)
- GPBP1 (GC-rich promoter binding protein 1)
- IGFBP3 (insulin like growth factor binding protein 3)
- MBNL1 (muscleblind like splicing regulator 1)
- ITCH (itchy E3 ubiquitin protein ligase)
- HNRNPU (heterogeneous nuclear ribonucleoprotein U)
- TFG (trafficking from ER to golgi regulator)
- VMP1 (vacuole membrane protein 1)
- PPP1R15A (protein phosphatase 1 regulatory subunit 15A)
- TRIO (trio Rho guanine nucleotide exchange factor)
- SREK1 (splicing regulatory glutamic acid and lysine rich protein 1)
- ELF3 (E74 like ETS transcription factor 3)
- SETD5 (SET domain containing 5)
- PLEC (plectin)
- DUSP10 (dual specificity phosphatase 10)
- UBR5 (ubiquitin protein ligase E3 component n-recognin 5)
- KDM6A (lysine demethylase 6A)
- SET (SET nuclear proto-oncogene)
- BNIP3L (BCL2 interacting protein 3 like)
- MYL6 (myosin light chain 6)
- SF3B1 (splicing factor 3b subunit 1)
- MBOAT2 (membrane bound glycerophospholipid O-acyltransferase 2)
- TNIP1 (TNFAIP3 interacting protein 1)
- PDLIM5 (PDZ and LIM domain 5)
- AHDC1 (AT-hook DNA binding motif containing 1)
- HSP90B1 (heat shock protein 90 beta family member 1)
- ACTR3 (actin related protein 3)
- SPAG9 (sperm associated antigen 9)
- TMF1 (TATA element modulatory factor 1)
- PUM1 (pumilio RNA binding family member 1)
- HNRNPM (heterogeneous nuclear ribonucleoprotein M)
- SRRM2 (serine/arginine repetitive matrix 2)
- NFKBIA (NFKB inhibitor alpha)
- ELL2 (elongation factor for RNA polymerase II 2)
- WAC (WW domain containing adaptor with coiled-coil)
- HSPA8 (heat shock protein family A (Hsp70) member 8)
- RBPJ (recombination signal binding protein for immunoglobulin kappa J region)
- HDGF (heparin binding growth factor)
- RAD23B (RAD23 nucleotide excision repair protein B)
- DHX9 (DExH-box helicase 9)
- RBM25 (RNA binding motif protein 25)
- TRA2B (transformer 2 beta homolog)
- NUP58 (nucleoporin 58)
- ZNF292 (zinc finger protein 292)
- ANXA5 (annexin A5)
- CTNNA1 (catenin alpha 1)
- LDHA (lactate dehydrogenase A)
- KTN1 (kinectin 1)
- CDC73 (cell division cycle 73)

Decreased expression (100):
HSPA5, GAPDH, FTL, TMSB10, TPT1, S100A6, ACTG1, RPLP1, ERO1A, RPL35A, RPL34, RPL23, RPLP0, IFI27, S100A10, RPS8, RPLP2, RPS19, WSB1, IFI16, HMGA1, RPS24, ITGA2, PARP14, IFI6,
RPS23, MT2A, PTMA, RPS13, TM4SF1, RPL12, IFITM3, AHNAK, CSTB, ISG15, RPL8, RPL9, GNAS, COXFA4L3, RPL32, ARL6IP1, RPS25, RPS21, RPS14, RPL19, RPS27A, CALM2, RPL28, H1-0, RPS29,
RPL30, RPL38, S100A9, VIM, LAMB3, HMGB1, TMEM263, RPL27A, LGALS1, YWHAZ, RPS5, UQCRB, UPP1, RPS10, RPL18, RPS15, RPL31, DUSP6, ZBTB20, STAT1, MYL12A, TMEM123, RPS27, RPL36, LY6E,
MX2, IRF2BP2, FAM162A, MYL12B, RPS11, NPC2, SP100, RPS6, IFITM1, TKT, RPS20, FHIT, KRT19, RPS16, NME2, MARCKS, NAV2, RPL27, RAB1B, DDX60, RPL23A, IER3, SQSTM1, IFIH1, PGK1
